Organism: Homo sapiens
Source: Enrichr library LINCS L1000 Chem Pert
Set type: genes differentially expressed after treatment with a drug or compound
Resource: https://clue.io/

Up-regulated or higher (95):
ABL1, AHCYL2, AKAP13, AMOT, ANXA2P1, ANXA2P2, APOOL, ARAP2, ARHGAP28, ATP2A3, BATF, BAZ2A, CA12, CACYBP, CBFA2T2, CBLL1, CCDC91, CCL17, CDK2, CDS2, CFAP45, CHD3, CIZ1, CLPX, CLTA,
COL1A1, COL4A3, DBP, DLGAP1, DLGAP4, DNAJC6, DNAJC9, DPF2, DSG2, DTL, DUSP14, EP400, EPS8, FAM234B, FBXO24, FOXI1, GCLC, GHR, GMNN, GNAI2, GNAT1, HESX1, HNRNPR, HUS1, IL16,
INF2, ING1, INPP4B, IPPK, ITGA2B, ITGA4, ITGB3, ITGB6, KAT8, KRAS, MAP2K2, MPP3, MSH6, NAXD, NCAPD2, NOLC1, NOTCH1, NPBWR2, NR0B1, NR0B2, NR2F6, NUCB2, OR10J1, PMAIP1, PMP22,
PMPCA, PMS2P1, PNLIPRP2, POLE2, PRDM10, PRDM16, PRKCI, PTGDR, RARB, RETREG2, SESN1, SIRT3, SPAG1, ST3GAL6, TAX1BP1, TBC1D13, VIPAS39, ZBTB35, ZC3H7B, ZNF821

Down-regulated or lower (57):
APOOL PLSCR1 RPL31 AGL ACOX1 RFX1 ATF4 NOP14-AS1 COPZ2 FIRRM CHRNA3 HEMK1 ALDOA TRPM3 PLXNA1 CADM4 BGN GATA3 EPHA3 ARG2 SRGN PLA2G4A COPS3 SLC5A6 PRX
RFPL2 BRCA2 CEP131 ILK CCDC33 HNRNPH2 DNAI2 ADAP2 PLEKHJ1 SNX6 IL21R ACSBG1 PLS3 DBH OGT GJB3 LINC00574 EHMT1 GDI2 CACNA1I NUP93 RASA1 EZH2 CUL9 ACTL6B
AP1M2 CAPZA2 CCDC40 SIKE1 IPO13 CALM1 SMYD3

Set: CPC018 A549 24H-rs 39604 hydrochloride-10.0
